Gene list: CPC014 A549 24H-BRD-K69852452-10.0
Species: Homo sapiens
Database: Enrichr library LINCS L1000 Chem Pert
Set type: genes differentially expressed after treatment with a drug or compound
Resource: https://clue.io/

Up-regulated or higher (100):
- ADAMTS8 (ADAM metallopeptidase with thrombospondin type 1 motif 8)
- ADARB1 (adenosine deaminase RNA specific B1)
- AFF1 (ALF transcription elongation factor 1)
- ARHGAP33 (Rho GTPase activating protein 33)
- ARHGAP35 (Rho GTPase activating protein 35)
- ARHGEF10 (Rho guanine nucleotide exchange factor 10)
- ARIH1 (ariadne RBR E3 ubiquitin protein ligase 1)
- ATP2B1 (ATPase plasma membrane Ca2+ transporting 1)
- AURKA (aurora kinase A)
- BMP10 (bone morphogenetic protein 10)
- BSPRY (B-box and SPRY domain containing)
- C11orf71 (chromosome 11 open reading frame 71)
- CACNB2 (calcium voltage-gated channel auxiliary subunit beta 2)
- CCDC59 (coiled-coil domain containing 59)
- CCL25 (C-C motif chemokine ligand 25)
- CCP110 (centriolar coiled-coil protein 110)
- CD40 (CD40 molecule)
- CLDN15 (claudin 15)
- COCH (cochlin)
- CORO1A (coronin 1A)
- CPM (carboxypeptidase M)
- CTBP2 (C-terminal binding protein 2)
- CXXC1 (CXXC finger protein 1)
- CYP51A1 (cytochrome P450 family 51 subfamily A member 1)
- DBI (diazepam binding inhibitor, acyl-CoA binding protein)
- DDX28 (DEAD-box helicase 28)
- DICER1 (dicer 1, ribonuclease III)
- DMWD (DM1 locus, WD repeat containing)
- DOCK6 (dedicator of cytokinesis 6)
- DSN1 (DSN1 component of MIS12 kinetochore complex)
- EHD2 (EH domain containing 2)
- EIF4E (eukaryotic translation initiation factor 4E)
- EN1 (engrailed homeobox 1)
- EPOR (erythropoietin receptor)
- EPS15 (epidermal growth factor receptor pathway substrate 15)
- GINS3 (GINS complex subunit 3)
- GLUL (glutamate-ammonia ligase)
- GNAT1 (G protein subunit alpha transducin 1)
- GPD2 (glycerol-3-phosphate dehydrogenase 2)
- HK1 (hexokinase 1)
- HSP90B1 (heat shock protein 90 beta family member 1)
- HSPG2 (heparan sulfate proteoglycan 2)
- HUNK (hormonally up-regulated Neu-associated kinase)
- IFT81 (intraflagellar transport 81)
- IGF1R (insulin like growth factor 1 receptor)
- IGFBP1 (insulin like growth factor binding protein 1)
- IRS4 (insulin receptor substrate 4)
- ITGBL1 (integrin subunit beta like 1)
- JAK3 (Janus kinase 3)
- KDM5B (lysine demethylase 5B)
- KIF18B (kinesin family member 18B)
- LGI1 (leucine rich glioma inactivated 1)
- LIG3 (DNA ligase 3)
- LMO4 (LIM domain only 4)
- LSM14A (LSM14A mRNA processing body assembly factor)
- MAP2K2 (mitogen-activated protein kinase kinase 2)
- MEIS3P1 (Meis homeobox 3 pseudogene 1)
- MELK (maternal embryonic leucine zipper kinase)
- MT1G (metallothionein 1G)
- MTMR7 (myotubularin related protein 7)
- NABP1 (nucleic acid binding protein 1)
- NBR1 (NBR1 autophagy cargo receptor)
- NCR3 (natural cytotoxicity triggering receptor 3)
- NEU2 (neuraminidase 2)
- NPAS2 (neuronal PAS domain protein 2)
- NPHS1 (NPHS1 adhesion molecule, nephrin)
- NPTN (neuroplastin)
- NPTX1 (neuronal pentraxin 1)
- NPY (neuropeptide Y)
- NR2E3 (nuclear receptor subfamily 2 group E member 3)
- NR4A1 (nuclear receptor subfamily 4 group A member 1)
- NRF1 (nuclear respiratory factor 1)
- NRP1 (neuropilin 1)
- NRXN2 (neurexin 2)
- OLFML2B (olfactomedin like 2B)
- PDE4DIP (phosphodiesterase 4D interacting protein)
- PHGDH (phosphoglycerate dehydrogenase)
- PIGF (phosphatidylinositol glycan anchor biosynthesis class F)
- PKLR (pyruvate kinase L/R)
- PLCE1 (phospholipase C epsilon 1)
- PPP1CA (protein phosphatase 1 catalytic subunit alpha)
- PRAMEF11 (PRAME family member 11)
- PRCP (prolylcarboxypeptidase)
- PRNP (prion protein (Kanno blood group))
- QKI (QKI, KH domain containing RNA binding)
- RBPMS (RNA binding protein, mRNA processing factor)
- RREB1 (ras responsive element binding protein 1)
- SCYL3 (SCY1 like pseudokinase 3)
- SLC14A2 (solute carrier family 14 member 2)
- SUV39H1 (SUV39H1 histone lysine methyltransferase)
- TAF4 (TATA-box binding protein associated factor 4)
- TANC2 (tetratricopeptide repeat, ankyrin repeat and coiled-coil containing 2)
- TCF12 (transcription factor 12)
- TCP10L3 (t-complex 10 like 3 (pseudogene))
- TNFRSF11B (TNF receptor superfamily member 11b)
- UBR7 (ubiquitin protein ligase E3 component n-recognin 7)
- WNT7A (Wnt family member 7A)
- WSB2 (WD repeat and SOCS box containing 2)
- ZC3H7B (zinc finger CCCH-type containing 7B)
- ZNF586 (zinc finger protein 586)

Down-regulated or lower (140):
- ABHD5 (abhydrolase domain containing 5, lysophosphatidic acid acyltransferase)
- ADGRB3 (adhesion G protein-coupled receptor B3)
- ADM (adrenomedullin)
- AGPAT4 (1-acylglycerol-3-phosphate O-acyltransferase 4)
- AKAP13 (A-kinase anchoring protein 13)
- AKT1 (AKT serine/threonine kinase 1)
- AKT3 (AKT serine/threonine kinase 3)
- ALDH4A1 (aldehyde dehydrogenase 4 family member A1)
- AMZ2 (archaelysin family metallopeptidase 2)
- AOX1 (aldehyde oxidase 1)
- APBB2 (amyloid beta precursor protein binding family B member 2)
- APOC4 (apolipoprotein C4)
- APOD (apolipoprotein D)
- AQP1 (aquaporin 1 (Colton blood group))
- ARHGAP25 (Rho GTPase activating protein 25)
- ARMH3 (armadillo like helical domain containing 3)
- ARTN (artemin)
- ASCL1 (achaete-scute family bHLH transcription factor 1)
- ASH1L (ASH1 like histone lysine methyltransferase)
- ATF4 (activating transcription factor 4)
- ATP6V0C (ATPase H+ transporting V0 subunit c)
- ATP6V1D (ATPase H+ transporting V1 subunit D)
- ATP9A (ATPase phospholipid transporting 9A)
- ATRX (ATRX chromatin remodeler)
- B3GALT1 (beta-1,3-galactosyltransferase 1)
- B4GALT3 (beta-1,4-galactosyltransferase 3)
- BAIAP3 (BAI1 associated protein 3)
- BCAT2 (branched chain amino acid transaminase 2)
- BCLAF1 (BCL2 associated transcription factor 1)
- BECN1 (beclin 1)
- BHLHE40 (basic helix-loop-helix family member e40)
- BID (BH3 interacting domain death agonist)
- BLCAP (BLCAP apoptosis inducing factor)
- BMP6 (bone morphogenetic protein 6)
- BNC2 (basonuclin zinc finger protein 2)
- BRCA2 (BRCA2 DNA repair associated)
- BTC (betacellulin)
- C6orf62 (chromosome 6 open reading frame 62)
- CACFD1 (calcium channel flower domain containing 1)
- CACNA1I (calcium voltage-gated channel subunit alpha1 I)
- CALM1 (calmodulin 1)
- CALM3 (calmodulin 3)
- CALML5 (calmodulin like 5)
- CARTPT (CART prepropeptide)
- CASKIN2 (CASK interacting protein 2)
- CBLB (Cbl proto-oncogene B)
- CCL19 (C-C motif chemokine ligand 19)
- CCL5 (C-C motif chemokine ligand 5)
- CD209 (CD209 molecule)
- CD4 (CD4 molecule)
- CD47 (CD47 molecule)
- CD81 (CD81 molecule)
- CDC14B (cell division cycle 14B)
- CDKN2D (cyclin dependent kinase inhibitor 2D)
- CENPN (centromere protein N)
- CEP135 (centrosomal protein 135)
- CEP83 (centrosomal protein 83)
- CETN3 (centrin 3)
- CHD3 (chromodomain helicase DNA binding protein 3)
- CHIC2 (cysteine rich hydrophobic domain 2)
- CHN2 (chimerin 2)
- CHRNA4 (cholinergic receptor nicotinic alpha 4 subunit)
- CIB2 (calcium and integrin binding family member 2)
- CLN3 (CLN3 lysosomal/endosomal transmembrane protein, battenin)
- CLUL1 (clusterin like 1)
- CNOT4 (CCR4-NOT transcription complex subunit 4)
- COPB2 (coat protein complex I subunit beta 2)
- CPNE1 (copine 1)
- CPNE6 (copine 6)
- CRB1 (crumbs cell polarity complex component 1)
- CROCCP3 (CROCC pseudogene 3)
- CYP1A1 (cytochrome P450 family 1 subfamily A member 1)
- DAXX (death domain associated protein)
- DCAF6 (DDB1 and CUL4 associated factor 6)
- DEGS1 (delta 4-desaturase, sphingolipid 1)
- DIAPH1 (diaphanous related formin 1)
- DIAPH2-AS1 (DIAPH2 antisense RNA 1)
- DICER1 (dicer 1, ribonuclease III)
- DNAJC4 (DnaJ heat shock protein family (Hsp40) member C4)
- DSP (desmoplakin)
- DUSP7 (dual specificity phosphatase 7)
- EHD1 (EH domain containing 1)
- EHMT1 (euchromatic histone lysine methyltransferase 1)
- EIF1AX (eukaryotic translation initiation factor 1A X-linked)
- EIF4B (eukaryotic translation initiation factor 4B)
- ELK4 (ETS transcription factor ELK4)
- EMX1 (empty spiracles homeobox 1)
- EP300 (EP300 lysine acetyltransferase)
- EPHB2 (EPH receptor B2)
- ESRRA (estrogen related receptor alpha)
- ESS2 (ess-2 spliceosome associated protein)
- EVA1B (eva-1 homolog B)
- FAM120A (family with sequence similarity 120 member A)
- FAM222B (family with sequence similarity 222 member B)
- FBP2 (fructose-bisphosphatase 2)
- FBXO11 (F-box protein 11)
- FDFT1 (farnesyl-diphosphate farnesyltransferase 1)
- FGFR1 (fibroblast growth factor receptor 1)
- FGFR2 (fibroblast growth factor receptor 2)
- FIS1 (fission, mitochondrial 1)
- FKBP4 (FKBP prolyl isomerase 4)
- FOXD2 (forkhead box D2)
- GATA3 (GATA binding protein 3)
- GGA1 (golgi associated, gamma adaptin ear containing, ARF binding protein 1)
- GINS2 (GINS complex subunit 2)
- GNA11 (G protein subunit alpha 11)
- GNG5 (G protein subunit gamma 5)
- GNL3L (G protein nucleolar 3 like)
- GP2 (glycoprotein 2)
- GPRASP3 (G protein-coupled receptor associated sorting protein family member 3)
- HDGFL3 (HDGF like 3)
- HMBS (hydroxymethylbilane synthase)
- IQGAP1 (IQ motif containing GTPase activating protein 1)
- KAZN (kazrin, periplakin interacting protein)
- MISP (mitotic spindle positioning)
- MYDGF (myeloid derived growth factor)
- NGRN (neugrin, neurite outgrowth associated)
- NR1H2 (nuclear receptor subfamily 1 group H member 2)
- NRIP1 (nuclear receptor interacting protein 1)
- OXCT1 (3-oxoacid CoA-transferase 1)
- PGM1 (phosphoglucomutase 1)
- PLS1 (plastin 1)
- POP4 (POP4 ribonuclease P/MRP subunit)
- RAB21 (RAB21, member RAS oncogene family)
- RAB27A (RAB27A, member RAS oncogene family)
- RAC2 (Rac family small GTPase 2)
- SCAND1 (SCAN domain containing 1)
- SHB (SH2 domain containing adaptor protein B)
- SOCS2 (suppressor of cytokine signaling 2)
- SPP1 (secreted phosphoprotein 1)
- STAT5B (signal transducer and activator of transcription 5B)
- TGFBR2 (transforming growth factor beta receptor 2)
- TMEM230 (transmembrane protein 230)
- TMEM259 (transmembrane protein 259)
- USP14 (ubiquitin specific peptidase 14)
- ZNF148 (zinc finger protein 148)
- ZNF821 (zinc finger protein 821)
- ZNF83 (zinc finger protein 83)
- ZNF862 (zinc finger protein 862)
- ZNF91 (zinc finger protein 91)
